HSD17B6
Homo sapiens, Harmonizome dataset LINCS L1000 CMAP CRISPR Knockout Consensus Signatures

hydroxysteroid (17-beta) dehydrogenase 6. The protein encoded by this gene has both oxidoreductase and epimerase activities and is involved in androgen catabolism. The oxidoreductase activity can convert 3 alpha-adiol to dihydrotestosterone, while the epimerase activity can convert androsterone to epi-androsterone. Both reactions use NAD+ as the preferred cofactor. This gene is a member of the retinol dehydrogenase family. [provided by RefSeq, Aug 2013] (NCBI Entrez Gene Database, 8630)

Link: https://ncbi.nlm.nih.gov/gene/8630
Set type: gene perturbation
Association: gene-gene associations by differential expression of gene A following perturbation of gene B
Measurement: gene expression by L1000 assay

Increased expression (249):
RPS4Y1, CA2, EIF1AY, SIRT3, KDM5D, ADI1, S100A8, JCHAIN, CSTA, MMP12, NRGN, SH3YL1, MYB, S100A9, CD200, SPINK5, CDC42, S100A7, BLTP2, ID3, OLFM4, GCA, EAF2, LEFTY1, LTBP1,
MNDA, PADI2, CPA3, CLCA1, CEACAM7, CA12, DDX3Y, MAP2K6, IMPA2, SLC26A3, RAB4A, CETN2, RNASE2, MT1E, HSD11B2, SCNN1A, RPS5, RPA3, BANK1, FCER1A, SPTSSA, SATB2, CA4, PAK1, CRYBG1,
FGFR3, CXCL12, CLDND1, CHI3L1, CD48, CYCS, CEP15, NUDT21, ID1, CPOX, MPC2, BLNK, PIP5K1B, HS2ST1, PEX2, ENPP2, UGT2B17, ZG16, ACAT1, EFEMP1, RAB25, MS4A12, MYBL1, NCF2, BCL11A,
MAL, SLC5A6, CLC, PLS1, SDHAF3, PTPN22, RCBTB2, IVNS1ABP, LY75, CDCA4, DCUN1D4, SDHD, H2AC25, MEF2C, ZFP36L2, CEACAM5, LY86, PTPRO, DCK, MS4A3, HAT1, FAM162A, SULT1B1, EAPP, CEP70,
DCXR, CD177, DSCC1, ADK, KRT1, AZIN1, FABP1, GGH, CRIP2, CALML4, CRABP1, PSIP1, EVI2A, SLC15A2, HBD, TMC5, HMGB3, TLK1, PLEKHF2, HMGCR, SKIC8, MT1G, ADRA2A, DEFB1, CLEC4A,
UGT2B15, C1QBP, PI3, TMEM38B, PLGRKT, PPID, SMAGP, POLR2L, CTSG, MPO, CEP68, DNTT, ESD, IFITM1, ADD3, CCNB1IP1, IL10RB, SLC16A1, DNAJC15, CNOT8, MDFIC, TGFBR2, LGALS13, PRPF4, AKR7A3,
SCGB1A1, CHKB, CD69, AZU1, PPA2, RGS10, FBP1, RUBCNL, PLPBP, MAT2B, SRGN, ANO10, CLDN8, TUBB2A, CHEK1, COMMD8, RMND1, CRYL1, MZB1, FAR2, FCN1, VBP1, POLE2, MKI67, SDC1,
EPHB2, SOSTDC1, ABHD10, RBM3, CCNA2, MRS2, ATP8A1, GEMIN2, TMEM168, FDX1, ELF3, SDF2, PPBP, DMAC2L, IARS2, RPS6KA1, QRSL1, MAD2L1, HMMR, MAST3, CLCA4, RAD23B, UBE2E3, ANPEP, FPGT,
COG2, METTL8, ALCAM, ASNSD1, TSPAN6, UQCRC2, ACAA2, ABHD17B, ME2, CAMK2N1, APLP2, GALNT6, TPSAB1, CLMN, MDK, SLC25A46, ZNF277, LSM2, LYZ, SEC23A, CXCL14, PRKRA, PARM1, RAB40B, CYP27B1,
LEPR, FRZB, TWSG1, NDUFB6, HPGD, SLC35A5, NETO2, DDHD2, KRCC1, CCP110, ITPR1, F2RL1, ID2, OPN3, IKZF1, CRABP2, AHCY, SPRR1B, TUBA1A, SAXO6, SNRPD2, AOC1, RBMX, CYP26A1

Decreased expression (249):
XIC, HSPA1A, MAGEA3, CXCL9, MAP7, C3, RGS5, HSPB8, MGLL, GBP1, LGALS3BP, SYNM, GPX3, LIMCH1, RHOBTB3, CFB, C1QB, NNMT, SAMD4A, RBPMS, BCHE, IRS2, SMC1A, PFKFB3, HMGCS1,
DOCK9, PXDC1, PLAAT3, NFKBIE, AZGP1, CD163, GRIA2, IDO1, TIMP4, DIPK1A, TAP1, MFAP5, SLC38A1, MITF, GBP2, GNA11, IGFBP1, TNFAIP3, CP, FILIP1L, AKAP12, PCDH17, DEPP1, UBR4, DDR2,
CEBPB, C1QA, QPCT, GAREM1, AMIGO2, MAGEA12, MBL2, FNDC3B, CTSL, BTG1, CHAC1, MTUS1, SNAI2, APOL1, CILP, ATF3, GPNMB, NUPR1, NOTCH2NLA, SERPING1, L1CAM, C1S, IFI16, COL16A1, ENPEP,
NPAS2, CNTN1, CRISPLD2, CXCL11, GPRC5B, PEG3, GOLGA8A, AKAP8L, PLAT, ETS2, IRS1, IGF2BP3, CLGN, DYNLL1, ECM1, KRT18, MPPED2, TFF1, TGM2, SASH1, OSBPL10, NRCAM, SYNE1, A2M, ABLIM1,
TNFAIP6, TNFRSF1A, MTCL1, RIN2, WT1, THBS4, FABP4, TRIB3, STC1, PMP22, HMOX1, RUNX1T1, CPS1, TRIO, WARS1, SORBS1, GTPBP2, TSC22D2, ARHGAP29, TNFRSF10B, NOAZFP, PDZD2, RET, PDE4DIP, UBA1,
G0S2, RGS16, SSPN, CXCL10, P4HA2, LAMB1, TIMM22, NCOR2, LUM, ZIC1, STUB1, IGF2R, CRYAB, ARHGEF2, MAST4, USP9X, ACTC1, ATG101, STX16, OLFML2A, REEP1, KANK1, TXLNA, ME1, PLXDC1,
DYNC1LI2, CFH, ADGRG2, PDGFRL, MAF, COL15A1, BTBD3, KLHL41, SRPX, MATN2, PLAAT4, SSX1, KCNJ16, TBX3, IER5, TRIM44, MVP, SOBP, PLOD3, INPP4B, DPYSL3, EPB41L3, PDE8B, NEAT1, SPRY1,
ABHD4, ACSL1, ZNF512B, FAM114A1, PLA1A, YTHDF1, CD63, TGFB1I1, LY6E, CDIPT, MAFF, PLEKHA5, PDLIM3, KCNK3, IGF1R, PIM1, ARMCX3, TPST1, LONP1, MID1, BHMT2, ROPN1B, ZBTB16, PPP1R15A, SMTN,
PANK2, MPRIP, RRAGD, TIPARP, GDF15, LAMA5, GSDME, GNG12, DUSP4, AEBP1, FXYD6, CTSA, MYC, DDX3X, GAS1, ARHGEF40, BTN2A1, STAT1, DES, MRPS30, PFN2, PSCA, ADGRE5, GALNT7, KIF5B,
TARS1, MLXIP, UBE2L6, TBC1D16, GADD45A, ASPN, ZBTB38, SIK1, GNG11, DCHS1, CDV3, UPK1B, SKIC2, MORC4, SUSD6, BBX, ST3GAL1, KDELR3, DROSHA, COL11A1, PXDN, APOD, CLCN4, DDX42
